Gene set: TMEM67
Species: Homo sapiens
Database: Harmonizome dataset LINCS L1000 CMAP CRISPR Knockout Consensus Signatures
Description: transmembrane protein 67. The protein encoded by this gene localizes to the primary cilium and to the plasma membrane. The gene functions in centriole migration to the apical membrane and formation of the primary cilium. Multiple transcript variants encoding different isoforms have been found for this gene. Defects in this gene are a cause of Meckel syndrome type 3 (MKS3) and Joubert syndrome type 6 (JBTS6). [provided by RefSeq, Nov 2008] (NCBI Entrez Gene Database, 91147)
Link: https://ncbi.nlm.nih.gov/gene/91147
Set type: gene perturbation
Association: gene-gene associations by differential expression of gene A following perturbation of gene B
Measurement: gene expression by L1000 assay

Increased expression (249):
IGFBP2, HBB, RAD23B, LTF, SIRT3, DNAJA3, SNCA, IGFBP5, SELL, SLC4A1, S100A8, H1-0, NUSAP1, TM9SF3, CASP2, ZDHHC6, EPHB2, HBD, CNN3, CSRP3, SPTSSA, PCYOX1L, SORD, RCN2, JCHAIN,
PCLAF, GANAB, LRIG1, NMU, GIMAP4, DHCR7, CD200, GLO1, CHI3L1, MAT2B, S100A9, CD2, TNFSF10, HLA-DOB, LMNB1, HPF1, EIF5A, FAM3C, LEF1, PEA15, POLE2, ACP3, PRKAR2B, ZBTB18, RDH11,
CD48, NEO1, CCNA2, CXCL10, GCA, CLDND1, SLC16A1, ATP2B4, BCL11A, CFI, POLG2, PDIA3, STEAP1, PRPF4, DCXR, CSTA, LYZ, LCN2, KRT5, ALAS2, KIF20A, GBP1, AHSP, HMGB2, MPP1,
BIRC5, CDK14, SRP9, CRIP2, ALDH6A1, PGD, HLTF, GGH, CLEC5A, COMMD10, TM7SF2, ALOX5, HMBS, TBL1XR1, MMP12, NPM3, SERPINB9, CSF2RB, COPS4, RSL24D1, EXTL2, TMEM14B, GSTO1, S100A7, CCNB2,
GLUL, GIMAP5, EFNB3, AGPAT1, HNRNPL, SOX9, HLA-B, SLC15A2, BANK1, AARS1, PCP4, ENO2, PI3, CNOT8, IDO1, ECI2, IDH2, NEK2, ASF1B, EIF2S3, SPON1, MSMO1, DEFA6, ADAM19, RHOA,
ITGB3BP, APOL2, RPS5, KIF1B, ALCAM, NUDT21, ACP6, TMED9, NDUFB6, EAPP, EPB42, PRDX3, ALAD, CYBB, MNDA, SELENOP, PSAT1, TMEM14A, ACTB, CPOX, CETN2, SRSF1, LSM2, KRCC1, LTB,
CANX, NTS, DEK, PRMT1, CALR, VBP1, PRIM1, TAL1, ARG1, TRMT5, CIAO3, NMT2, TRIB2, CXCL9, PSRC1, STMN1, GRB7, F12, GARS1, PIP4K2B, TSPAN6, NCAPD2, PRDX2, KIF11, PCK2,
DIRAS3, CEP55, SCD, CDC42EP4, H2AC25, CTSB, PRC1, CASC3, FCER1A, LRRC17, KLHDC3, IMPDH2, THYN1, MED22, ACAD8, CTNNB1, KLF1, GEMIN2, NUP37, CCDC47, SLC35A5, ITGA6, GSTA4, ACSL5, NCAPD3,
ALDOC, ALG6, DPYD, SSR1, GET1, TMOD1, DHFR, NDUFS4, TERF2, MCM6, GTF2I, RNASE2, PSMD10, PDE4B, DAXX, SELENOF, SLC2A4RG, GLT8D1, KLK7, OXSM, DDOST, HAUS5, CYP1A1, PTTG1, PRKRA,
MRPL40, MMP9, MXD3, MECOM, ARL3, KLK10, DCK, SKIC8, DHRS1, DUT, DAZAP2, CENPF, SLC9D1, NIPSNAP2, NRN1, FLOT1, THOC7, EIF2AK2, CYP2E1, RAPSN, ID4, GTF2H4, ASH2L, SLC5A6

Decreased expression (250):
HSPA1A MAP7 DNMT3A TENT5A SLC38A1 HSPB8 CRYAB SPINK1 GPRC5A TFPI2 MGLL HSPH1 IER5 JMJD6 ADGRG2 DPYSL2 FN1 ISG15 MICAL1 S100P FABP4 HOMER1 WASL DAPK1 GOLGA8H
CLEC3B ASS1 PLAAT3 MIR22HG IGF2BP3 RFTN1 SPATA20 MBL2 LIMCH1 TGFBR3 CHGB RBPMS PROM1 HMOX1 TIMP3 DHRS2 TAGLN CDKN1A SMAD7 DYNLL1 BMP2 ADO SOWAHC ADCY9 MAST4
RRAD GPX3 LPCAT1 OSBPL1A AQP3 AKR1C2 AHR CYBA RRAGC UPP1 HSPA2 ANKRD11 RNF128 NEFH OSR2 IGF1R SIK1 CXCL5 TNFAIP3 IFIT1 PTGER4 AMIGO2 RYBP TOX3 PIEZO2
KRT7 LAMA2 ADIRF IL6 PTER USP9X TAC1 POLR2D PROCR COL16A1 YTHDF1 PMP22 HSD17B2 SEMA6A COL14A1 RET ECM1 KRT19 ZNF331 IFI27 DNAJB2 ABCA8 S100A11 AMDHD2 G0S2
ARL14 APOD CFD TM4SF1 THBS4 EFNA1 CARD10 ZNF423 CEACAM6 GREM1 AGR2 RABAC1 CXCL14 GAREM1 SCGB2A2 LAMB1 SDC4 TUFT1 RGS5 AKAP12 PLEKHM1 ACTA1 TAX1BP3 QPRT NR4A2
SLC2A6 FNDC3B EEF1A2 PLK2 AKR1C1 ABCC3 HSPA6 SPINT1 CTSA SQSTM1 GRN RAB11FIP1 MVP SMAD3 SFRP4 MYH11 CTSZ CSRP2 BRD4 DCLK1 ITM2A TCIM PARP12 IGF2R CCN2
ADAMTS1 MX1 RHOF STC1 USP36 IL1B UCP2 ACKR3 HTATIP2 TFF1 INPP4B CGA CDR2 IGFBP6 GLA GNG11 SPAG9 SDCBP PRR13 DEPTOR ZCCHC2 MFAP4 ELF4 SGK1 ZNF91
STK10 TULP4 STK26 ASAP2 PELO SYNE1 MMP3 MAP9 POSTN CTSD DZIP1 GCNT3 TSPYL5 SLC20A1 MTF2 NDNF VAMP8 EPS8L2 CCDC88A DCN MID1 TTC39A KLF11 PAPSS2 SCUBE2
TRIB1 RUNX1T1 SPP1 SULT1A2 CDA TXLNA GPX7 STC2 AEBP1 DKFZP586I1420 CYP26B1 GALNT14 FHL2 KLF6 FBLN5 NRCAM ADH1B BRD2 FILIP1L NPC1 CHRDL1 JAK1 CUX1 F2RL1 TACC2
LRRFIP1 DUSP4 CRABP1 RCAN2 ARMCX1 THBS2 TICAM1 RAB9A AKIRIN1 GUCY1A1 KCNJ16 AKR1B1 HOMER3 PFKP SETX MFAP5 ANK2 IRF7 SMPDL3A PHIP DDAH1 CDCP1 RBM15 PRRC2C SOX4
